Fulvestrant_CHP-212
Homo sapiens, Harmonizome dataset Tahoe Therapeutics Tahoe 100M Perturbation Atlas

Fulvestrant perturbation in CHP-212 cell line (Tahoe Therapeutics)

Set type: drug perturbation
Association: gene-drug perturbation associations by differential expression of gene following drug perturbation
Measurement: gene expression by RNA-seq

Increased expression (100):
- GBE1 (1,4-alpha-glucan branching enzyme 1)
- SERPINE1 (serpin family E member 1)
- TOP2A (DNA topoisomerase II alpha)
- P4HB (prolyl 4-hydroxylase subunit beta)
- RPTOR (regulatory associated protein of MTOR complex 1)
- FN1 (fibronectin 1)
- TMF1 (TATA element modulatory factor 1)
- MEF2A (myocyte enhancer factor 2A)
- B2M (beta-2-microglobulin)
- CEMIP (cell migration inducing hyaluronidase 1)
- ANKRD11 (ankyrin repeat domain 11)
- ASPM (assembly factor for spindle microtubules)
- MCL1 (MCL1 apoptosis regulator, BCL2 family member)
- EPAS1 (endothelial PAS domain protein 1)
- PDIA3 (protein disulfide isomerase family A member 3)
- CALD1 (caldesmon 1)
- RABGEF1 (RAB guanine nucleotide exchange factor 1)
- FTH1 (ferritin heavy chain 1)
- ADARB1 (adenosine deaminase RNA specific B1)
- UACA (uveal autoantigen with coiled-coil domains and ankyrin repeats)
- HM13 (histocompatibility minor 13)
- AKAP12 (A-kinase anchoring protein 12)
- ABL2 (ABL proto-oncogene 2, non-receptor tyrosine kinase)
- SEC31A (SEC31 homolog A, COPII component)
- BRD2 (bromodomain containing 2)
- STC1 (stanniocalcin 1)
- NPM1 (nucleophosmin 1)
- BLZF1 (basic leucine zipper nuclear factor 1)
- RAB7A (RAB7A, member RAS oncogene family)
- IGFBP5 (insulin like growth factor binding protein 5)
- PCBP3 (poly(rC) binding protein 3)
- PICALM (phosphatidylinositol binding clathrin assembly protein)
- TBCK (TBC1 domain containing kinase)
- PALM2AKAP2 (PALM2 and AKAP2 fusion)
- PIBF1 (progesterone immunomodulatory binding factor 1)
- EIF4G1 (eukaryotic translation initiation factor 4 gamma 1)
- AKAP9 (A-kinase anchoring protein 9)
- FKBP1A (FKBP prolyl isomerase 1A)
- ADGRB3 (adhesion G protein-coupled receptor B3)
- ANO6 (anoctamin 6)
- LOX (lysyl oxidase)
- FAM13A (family with sequence similarity 13 member A)
- HIP1 (huntingtin interacting protein 1)
- VEGFA (vascular endothelial growth factor A)
- ARF4 (ARF GTPase 4)
- VIM (vimentin)
- TOR1AIP2 (torsin 1A interacting protein 2)
- N4BP2L2 (NEDD4 binding protein 2 like 2)
- TIMP3 (TIMP metallopeptidase inhibitor 3)
- FLNB (filamin B)
- GOLGA2 (golgin A2)
- SMAD3 (SMAD family member 3)
- PCLO (piccolo presynaptic cytomatrix protein)
- TENT5A (terminal nucleotidyltransferase 5A)
- ZNF638 (zinc finger protein 638)
- TMEM165 (transmembrane protein 165)
- IGFBP3 (insulin like growth factor binding protein 3)
- ASPH (aspartate beta-hydroxylase)
- HBS1L (HBS1 like translational GTPase)
- HDAC9 (histone deacetylase 9)
- RBM39 (RNA binding motif protein 39)
- CCNL1 (cyclin L1)
- SND1 (staphylococcal nuclease and tudor domain containing 1)
- ANTXR1 (ANTXR cell adhesion molecule 1)
- ACAP2 (ArfGAP with coiled-coil, ankyrin repeat and PH domains 2)
- GPC6 (glypican 6)
- ASAP1 (ArfGAP with SH3 domain, ankyrin repeat and PH domain 1)
- TPM3 (tropomyosin 3)
- ARL5B (ARF like GTPase 5B)
- NAV1 (neuron navigator 1)
- GOLGB1 (golgin B1)
- CRIM1 (cysteine rich transmembrane BMP regulator 1)
- SLC25A37 (solute carrier family 25 member 37)
- KCNMA1 (potassium calcium-activated channel subfamily M alpha 1)
- RNASEH2A (ribonuclease H2 subunit A)
- IKBIP (IKBKB interacting protein)
- RAI14 (retinoic acid induced 14)
- SLK (STE20 like kinase)
- SEC63 (SEC63 protein translocation regulator)
- SEC23A (SEC23 homolog A, COPII component)
- POLR2A (RNA polymerase II subunit A)
- KPNA2 (karyopherin subunit alpha 2)
- EYA1 (EYA transcriptional coactivator and phosphatase 1)
- UBC (ubiquitin C)
- LOXL2 (lysyl oxidase like 2)
- BCAT1 (branched chain amino acid transaminase 1)
- ANGPTL4 (angiopoietin like 4)
- NFIB (nuclear factor I B)
- SIPA1L3 (signal induced proliferation associated 1 like 3)
- CCNY (cyclin Y)
- CCDC88A (coiled-coil and HOOK domain protein 88A)
- FLT1 (fms related receptor tyrosine kinase 1)
- CITED2 (Cbp/p300 interacting transactivator with ED-rich tail 2)
- PACS1 (phosphofurin acidic cluster sorting protein 1)
- LURAP1L (leucine rich adaptor protein 1 like)
- NEK1 (NIMA related kinase 1)
- GDF15 (growth differentiation factor 15)
- EP400 (E1A binding protein p400)
- KMT5B (lysine methyltransferase 5B)
- RBCK1 (RANBP2-type and C3HC4-type zinc finger containing 1)

Decreased expression (100):
DDX1, IGF2, FMN1, LSAMP, SYT1, RPL23, GAPDH, TRIB2, VCL, NCAM2, PTMA, MAP3K1, LGR5, HSPA5, MEIS2, PTPRD, AOPEP, HNRNPA2B1, ZMYM2, RPL19, TPT1, COL3A1, DLC1, NREP, TCF7L2,
RNF213, PRKCA, NPEPPS, KLHL13, RPL38, RPS24, COL1A1, SOS1, DST, DDX17, DPH6, ACTG1, ANGPT1, TLE4, GULP1, MAP1B, FNDC3A, EXT1, TPST1, RPLP1, RPL34, UNC5C, MED13, THSD4, LPIN1,
NALF1, AHR, STAT1, DDX5, PTPN13, AUTS2, TAS2R14, NAMPT, MARCHF6, MRTFA, CACNA2D1, LRFN5, HMBOX1, PABPC1, RPL31, DNM3, RPLP0, RPL37A, FOXK2, TRIO, CAMSAP2, ZSWIM6, GLCCI1, TBL1XR1, RPS27A,
WSB1, KMT2E, PLCB1, MSI2, HAND2, KDM3A, SMARCC1, RPS8, MBD5, CCDC47, ADGRG6, TULP4, PNISR, CPED1, GNAS, LINGO2, RPL35A, DKK2, PPP6R3, NRG1, ANKRD17, HSP90AB1, ITGA1, ZFC3H1, ADGRL2
